Organism: Mus musculus
Source: Enrichr library RNAseq Automatic GEO Signatures Mouse
Set type: genes differentially expressed between conditions of a GEO RNA-seq study

Up-regulated or higher (250):
Man2a2, Il4ra, Ccdc9b, Rnf217, Plaur, Tgfb1i1, Kcnq4, Itgav, Asap3, Syt11, Ptpn12, Meis2, Csf2ra, Fam13c, Abcc9, Fam110d, Nos3, Atp1b2, Nbea, Gem, Mapk10, Tnfrsf1b, Rab31, Pcdhga5, Hand2,
Batf3, Cadm4, Meis1, Sting1, Lgi4, Cdh11, Themis2, Arf2, Eln, Arhgef40, Npr2, Nfkbiz, Chrd, Csf2rb, Csf3r, Alpl, Mrc2, Shank3, Adam9, Maff, Tnfrsf1a, Clcn7, Crlf2, Tnc, Sh3bp2,
Sfrp1, Fgd5, Zc3h12a, Ptprm, Schip1, Ildr2, Nabp1, Arid5a, Slc8a1, Fam43a, Cflar, Heg1, Adcyap1r1, Prkch, Tnfaip2, Slpi, Gfap, Lrp3, Pnp, Fbln1, Gcnt2, P2rx7, Cacna2d1, Ggt5, Arhgef25,
Tspan4, Pdzrn3, Ltbp3, Adcy4, Gm15425, Mpdz, Akt3, Nlgn2, Pim1, Lbp, Pmepa1, Xdh, Tpst1, Eif4e3, Pros1, Flot2, Tmem252, Rasal2, Tmem200a, Ifitm3, Trps1, Fcgr1, Adamts6, Colec12, Shc4,
Nrg1, Chsy3, Abtb3, Fzd1, Gbp5, Pgs1, Ccdc80, Gpat3, Zfta, Igfbp5, Ddr2, Cygb, Zfhx4, Tshz3, Fxyd6, Fgl2, Ehbp1l1, Parp3, Znrf1, Ccdc88b, Prdm1, Vmp1, Tgfbr3, Ptgis, Rock2,
Eya4, Npr1, Casp12, Zcchc24, Atp2a2, Basp1, Tac1, Ctps1, Osmr, Hspb1, Tek, Hspa2, Slfn8, Steap4, Sbno2, C4b, AW551984, Il6st, Rspo3, Lgmn, Faxc, LHFP, Ncoa7, Rdh10, Cxcl16,
Phf11d, Chl1, Wdr91, Ifi202b, Itga5, Cd47, Nod2, Plekho2, Map7d1, Sh3kbp1, Pdgfra, Pcdhb20, Gpr146, Tacr1, Ifi204, Lsp1, Olfml3, Hk3, Sdk1, Ksr1, AC152063.15, Socs3, Snx10, Trpm2, Pitpnm1,
Dhrs3, Clip4, Chrdl2, Slc4a3, Phldb2, Jak3, Wwtr1, Hgf, Pcbp3, Rbpms, Man1c1, Aif1, Evc2, Fes, Itgb1, Grem1, Usp13, Arid3a, Myd88, Camkk2, Bnc2, Bcam, Pcdhb16, Sema6b, Bcl6,
Cd14, Flot1, Dysf, Ednra, Gramd1a, Clic4, Rnf150, Cbx6, Itgb8, Dnaaf9, Tmem184c, Spry4, Rasl12, Rgma, Tcirg1, Cyp26b1, Cfl2, Frzb, Plekho1, Syngap1, Clip3, Pcdhb21, Stat3, Egfr, Cald1,
Gm13889, Bmp3, Cpt1c, Esam, Dtx3, Rims1, Zfp36, Gnb4, Cacna1c, Csf2rb2, Pfkfb3, Cacnb2, Sphk1, Dlg4, Slfn2, Bcl3, Kcnn3, Plin4, Ell, Junb, Smox, Ssh1, Dlc1, Kif1a, Rbms1

Down-regulated or lower (250):
1700003E16Rik, 5033404E19Rik, Aagab, Abcb6, Abhd14b, Acaa2, Acad10, Acer1, Acly, Acsf2, Acss1, Acy1, Adcy6, Adh1, Afm, Agmo, Ahcyl, Akr7a5, Aldh4a1, Aldh5a1, Aldoc, Amot, Ankrd10, Arhgap11a, Ascl2,
Aspg, Aspm, Axin2, Baiap2l2, Bcl11b, Camk1d, Casd1, Casp14, Cbr1, Cbs, Ccdc166, Ccna2, Ccnjl, Cdc20, Cdca3, Cenpf, Cenpv, Ces1e, Cftr, Chdh, Cip2a, Cldn2, Cln6, Cluh, Clybl,
Cps1, Creb3l1, Csad, Csrp2, Cth, Cyp2c68, Cyp2c69, Cyp2d26, Cyp2s1, Cyp2w1, Cyp39a1, D630039A03Rik, Dctpp1, Dennd11, Dlat, Dnaja3, Dok7, Ebpl, Eif2b1, Eif3f, Eif3l, Eif4ebp2, Engase, Epn3, Exosc6,
Exph5, Faah, Fads2, Fam117b, Fam171a1, Fam222a, Farp2, Fgfr3, Fh1, Fkbp4, Foxq1, Gal3st1, Gen1, Ggt6, Gjb3, Glt1d1, Gm10443, Gm15427, Gm15595, Gm15772, Gm27149, Gm4332, Gm7536, Gm8730, Gm9625,
Gpld1, Gsdmc3, Gstm2, Gstm7, Gvin5, H1f3, H4c3, H4c8, Hcn2, Hes1, Hexb, Hhip, Hmcn1, Hoxb9, Htr4, Hunk, Idh2, Idh3a, Idh3b, Itih2, Kcnn4, Kcnq1, Kif11, Kif20b, Kif23,
Kif4, Kyat1, L1cam, Ldlrad3, Lmnb2, Lonrf3, Lrig3, Lzts3, Maob, MARC2, Marcksl1-ps4, Mars2, Mastl, Mbnl3, Mccc2, Mecr, Mpst, Mrpl34, Mrps35, Mrs2, Msh2, Myb, Ncapd3, Nipsnap1, Nnt,
Nr5a2, Nt5c, Nxpe2, Otc, Oxa1l, Pank1, Papss1, Pbld2, Pccb, Pck1, Pdcd4, Pde7a, Pdia5, Pdzd7, Phb2, Pheta1, Pkdcc, Plch2, Plp2, Pm20d1, Ppa2, Ppip5k2, Ppp2cb, Ppp5c, Prc1,
Ptges2, Pttg1, Pycard, Rab15, Racgap1, Rapgefl1, Repin1, Retreg1, Retsat, Rims4, Rnf32, Rpl14, Rpl23a, Rpl36, Rpl37rt, Rpl7a, Rpl8, Rpl9, Rplp0, Rps10, Rps18-ps6, Rps5, Rps7-ps3, Scml4, Sdsl,
Sephs2, Sgf29, Sgms2, Shank2, Shisa2, Shmt1, Slc12a2, Slc20a1, Slc25a11, Slc25a35, Slc35e3, Slc39a5, Slc44a3, Slc5a6, Sord, St6galnac2, Stard4, Stard7, Stk39, Stmn1, Strbp, Sult1a1, Sytl1, Tarbp1, Tcf7l1,
Tfrc, Thap4, Tmeff1, Tmem117, Tmem132c, Tmem144, Tmem97, Tmpo, Top2a, Trim2, Tspan33, Tst, Ttr, Tufm, Ugt2b35, Usf3, Wnk4, Ybx2, Yipf1, Zan, Zfp36l2, Zfp618, Zfp704, Zkscan7, Znrf3

Set: Er-464195-01 Inflammation-Related Genes Dss-Treated GSE98407 1
Study: GSE98407
